Set: SYKi (R406) iPSC-WA 1uM-7d GSE57896
Species: Homo sapiens
Database: Enrichr library RNA-Seq Disease Gene and Drug Signatures from GEO
Study: GSE57896
Set type: genes differentially expressed between conditions of a GEO RNA-seq study
Resource: http://www.ncbi.nlm.nih.gov/geo/

Up-regulated or higher (497):
RGS5, LSS, HPGD, ATL2, ACSL1, KCNAB1, TMEM164, PLCD4, PCYT2, MSRA, MT-ND1, SELENBP1, TALDO1, PCBD1, KIAA0408, FABP3, PDE1B, PDE8B, FP325317, H2AC18, RIMS4, MRAS, B4GALT6, ARHGAP20, FABP4,
ALDH1L1, PDK1, LPL, PDHB, MTND4P12, ECHDC3, EPB41, TSKU, COQ8A, ARRB1, PEG10, ARL6IP1, MSMO1, S100A4, ERV3-1, ADIPOQ, ELMOD3, PRKCD, MDH1, GPER1, SUOX, AKR1C2, PLCXD1, TYRO3, PXMP2,
GPT, PRR5, CPEB1, DLAT, CALB2, KIAA0040, APOC1, HIBCH, MID1IP1, BOK, CASQ2, FDPS, LBHD1, FLVCR1, SCAMP5, CAVIN2, PRKAR2B, MT-ND6, PEX11A, MALL, GBE1, PRXL2A, PLIN1, ECH1, C14orf180,
SLC25A1, MTRNR2L6, SMIM3, REEP6, KRT17, TEF, FAH, MVK, CKMT1A, CRYBG1, RGCC, RBP4, PECR, MRAP, LETM1, MCCC1, CDKN2C, ACLY, DGAT2, SLC39A8, FAM47E-STBD1, MEF2B, GPR146, ALDH1B1, PRELP,
NQO2, ETFA, MRO, NR1H3, IDH1, BLVRB, USP51, AOC3, ETFDH, DMTN, MLYCD, PGD, MT-ND4L, FGR, NEUROG3, SLC6A8, DCXR, EIF3CL, AZGP1, TNNT2, FTL, MT-ATP6, LAIR1, HADHB, STARD4,
FANCE, ADCY5, BPHL, PRRT4, ACHE, KCND3, PARM1, MDFIC, CYGB, PPP1R3B, DUSP4, ALDH5A1, SLC25A10, INSIG1, NUDT7, MPC1, MT-ND4, PPIP5K1, PCK1, NNAT, TNNC1, IDI1, ACSS2, MT-ND5, SLC7A10,
IL17RE, BHLHE40, LDHD, MT-ND2, PLAAT5, EBP, ARHGEF37, IL1B, KRT79, DLD, ADIPOR2, SLC22A23, CEBPA, C19orf12, ME1, ABCA1, PFKFB1, LOXL4, RDH5, ALDH2, PDHX, PIK3R3, SLC29A1, RETSAT, TMT1A,
SYNM, TXLNG, NXPH3, ADHFE1, PC, NRGN, ISOC1, ATG9B, S100A13, KCNK3, ITGA8, CIDEA, P2RY12, PRUNE2, GLYCTK, ANKRD46, MYZAP, PDK4, MMD, FMC1, HSD17B12, DBT, GPT2, SLC25A20, TSC22D3,
NPR1, PEX19, PLA2G2A, UQCRFS1, UCP2, TST, GCSH, COX14, ACADL, MAFB, MGST1, MAOA, LPIN1, RASD1, SC5D, CPM, TMEM119, MDFI, PPIF, COX7A2, CITED1, PPP2R5A, RTN3, CLCN4, MAPK10,
AKAP1, RILP, LVRN, YWHAZ, MTND2P28, ZNF117, LGALS12, GYG2, PLEKHH1, SPRY3, RASSF2, APOE, DUSP6, SNTA1, ARHGEF16, MAPK11, PFKFB3, ACSF2, VILL, TMEM53, RP11-574E24, CPT2, H2BC21, ANKRD9, STBD1,
KLHL25, AKR1B1, SPOCK2, TMEM135, ELN, HADH, APMAP, GLUL, GPATCH11, AP3B2, NET1, GPX4, SH3RF2, LINC03040, TMEM268, SLC2A1, CD36, COX17, PDP2, G0S2, UCP1, TBX3, SLC2A4, TMPRSS5, BCKDHA,
GHR, MTRNR2L12, SLC29A4, ECHS1, PANK1, SDC1, SREBF1, SLC25A45, PDHA1, PDZD2, KLF15, ATP8A2, FADS1, PDK2, EIF4EBP2, RASGRF2, SLC22A12, COX7B, HFE, ALDOA, FASN, KCNIP2, MTRNR2L11, MKNK2, RNF157,
ECHDC2, ALDH3A2, CLMN, PPARG, ECHDC1, LURAP1L, LPCAT3, HMGCS1, HEPN1, MT-ATP8, DBI, MTRNR2L8, CKMT2, GPD1, DECR1, SYNDIG1, SLC2A5, PER3, ABHD2, AGPAT2, RGS2, ACAT2, ACER3, TWIST1, CNTFR,
GCSHP5, MTATP6P1, TRIM16L, MEF2C, SGK2, ALDH6A1, ACY1, ACYP2, ADSS1, PPP1R1B, PNPLA2, SLC19A2, RNF125, ACADM, NDUFS1, BMF, YWHAG, CD96, PLIN5, SLC40A1, NSDHL, SLC25A42, HEBP2, MVD, GLP2R,
EPHX1, DHFR, ZYG11B, SLC25A33, BDH1, PEBP1, OSBPL11, AQP7P1, PALD1, TBC1D4, KCNE1, GHITM, NCOA4, CIDEC, IRAK3, KLB, CD14, CS, ACAA2, SLC2A6, GNAS, ATP5MC3, ACOT2, FAM53B, MT-CO2,
SHMT1, OPLAH, APBB1IP, FYB1, ACOT1, RCOR2, CH507-9B2, CDO1, ACADS, ACACA, CMYA5, DNAH10OS, LIPE, KCNK12, TP53INP2, IRS2, PLEKHG6, PPP1R1A, HK2, TMEM120A, CYB5A, CYFIP2, ALPK3, SLC16A7, YBX2,
MMAB, MT-CYB, PNPLA3, STAT5A, RP11-644F5, HEPACAM, FABP7, DDIT4L, AOC2, ELOVL3, PLIN4, MESP1, HSPB8, SLCO4C1, CLDN15, HLA-DMA, MT-CO3, WBP2, SORBS1, FITM2, HILPDA, CKMT1B, HMGCR, RAVER2, DTX1,
GRAMD1B, ADORA1, ELOVL6, RASSF4, HSPB7, MAPK8IP2, MPC2, MT-ND3, S100A1, SLC1A3, ACSL4, ACADSB, CRACR2B, HIPK2, CAPN5, SAT1, PPTC7, VSIG10, ELOVL5, ZFAT, GRK3, TSPAN13, FAR2, CDKN1A, NXPH4,
ZFTA, MTRNR2L1, ABHD15, CAPN6, VKORC1L1, ACO2, PLCH1, TMEM14B, ATOSA, CD24, TECR, HSDL2, NMB, NTRK3, ITIH1, ITGA7, GPAM, ACACB, ZNF385A, DHRS11, KLHL21, MYLIP, PDE3B, GADD45G, PGRMC1,
KLHDC8B, ITPR2, GCHFR, MTRNR2L10, TM7SF2, BANK1, THRSP, SCRN2, IGFBP3, SLC4A11, MLXIPL, HADHA, ATP2B2, CA5B, AQP7, BCKDHB, MADD, MME, CALCRL, REPIN1, PANK3, SYN2

Down-regulated or lower (494):
ACTA2, ACTB, ACTG1, ACTG2, ACTN1, ACTN4, ACTR2, ADAM9, ADAMTS2, ADD1, ADH1B, ADM, AEBP1, AHNAK, AL513122, ALCAM, AMOTL2, ANGPT1, ANXA1, ANXA11, ANXA2, ANXA5, ANXA6, AP2M1, APLP2,
APP, ARF1, ARF4, ARHGAP23, ARHGDIA, ARPC2, ATF4, ATP1A1, B2M, BCAT1, BGN, BMP1, BSG, C1orf198, C1R, C1S, C4A, C4B, CADM3, CALD1, CALM2, CALM3, CALR, CALU, CANX,
CAP1, CAPN2, CAPNS1, CAPRIN1, CAPZB, CAV1, CAVIN1, CCDC80, CCN1, CCN2, CCND1, CD151, CD164, CD248, CD59, CD63, CD81, CD82, CD99, CDH11, CDV3, CERCAM, CFL1, CHI3L2, CHPF,
CHST2, CITED2, CKAP4, CLEC3B, CLIC4, CLSTN2, CLTC, CLU, CNN2, CNN3, COL11A1, COL12A1, COL15A1, COL1A2, COL3A1, COL4A1, COL4A2, COL5A1, COL5A2, COL6A1, COL6A2, COL6A3, COL8A1, COLGALT1, COPA,
CRIM1, CRTAP, CSDE1, CSRP1, CST3, CTNNA1, CTSA, CTSB, CTSD, CTTN, CYB5R3, CYBRD1, CYP1B1, DAB2, DAG1, DBN1, DDB1, DDOST, DDR2, DDX17, DDX5, DKK3, DPYSL2, DSTN, DYNC1H1,
EDIL3, EEF1A1, EEF1G, EEF2, EFEMP1, EFEMP2, EHD2, EIF1, EIF4A1, EIF4A2, EIF4B, EIF4G1, EIF4G2, EMILIN1, EMP1, ENDOD1, ENG, ENO1, EPAS1, ERGIC1, ERRFI1, F2R, FAT1, FBLN1, FBLN2,
FBN1, FBN2, FERMT2, FHL1, FHL2, FIBIN, FKBP10, FKBP9, FLNA, FLNC, FMO2, FN1, FNDC3B, FOSL2, FSTL1, FTH1, GALNT2, GANAB, GAPDH, GARS1, GJA1, GLG1, GLIPR1, GNAI2, GNB1,
GNG12, GNS, GPC1, GPX3, GRN, GSN, HDLBP, HIF1A, HLA-A, HLA-B, HLA-C, HLA-E, HNRNPA1, HNRNPC, HNRNPK, HSP90AA1, HSP90AB1, HSP90B1, HSPA5, HSPA8, HSPB1, HSPG2, HTRA1, IARS1, IFITM3,
IGF2, IGF2R, IGFBP2, IGFBP4, IGFBP5, IGFBP7, IL6ST, ILK, ITGA3, ITGA5, ITGAV, ITGB1, ITGB5, ITGBL1, ITIH5, ITM2B, KANK2, KDELR1, KDELR2, KIRREL1, KPNB1, LAMA4, LAMB1, LAMB2, LAMC1,
LAMP1, LAPTM4A, LASP1, LDHA, LDLR, LEPROT, LGALS1, LGALS3BP, LMNA, LMO7, LOX, LOXL1, LOXL2, LRP1, LRP10, LTBP1, LTBP2, LTBP3, LTBP4, MAGED1, MAGED2, MAP1B, MAP4, MCL1, MEST,
MFAP4, MFGE8, MGP, MMP14, MMP2, MORF4L1, MORF4L2, MPZL1, MRC2, MSN, MT-CO1, MVP, MXRA7, MYADM, MYH9, MYL12A, MYL12B, MYL6, MYL9, MYO1C, MYOF, NAP1L1, NBL1, NDST1, NFE2L1,
NIBAN2, NID1, NID2, NME2, NOMO1, NOTCH2, NPM1, NPR3, NR2F2, NRP2, NUCB1, NUCLEOLIN, OAZ1, OS9, P4HB, PABPC1, PALLD, PALM2AKAP2, PAM, PAMR1, PAPLN, PAPPA, PCBP2, PCOLCE, PCSK7,
PCYOX1, PDE4DIP, PDGFRB, PDIA3, PDIA6, PDLIM7, PEA15, PFN1, PFN2, PHLDB1, PHLDB2, PIEZO1, PKM, PLAU, PLBD2, PLD3, PLEC, PLOD1, PLOD2, PLPP3, PLS3, PLTP, PLXNB2, PLXND1, PPIA,
PPIB, PPP2R1A, PRDX6, PRKAR1A, PRKCSH, PRRX1, PRSS23, PSAP, PSAT1, PTGDS, PTPRG, PTTG1IP, PTX3, PXDN, PYGB, QSOX1, RACK1, RAD23B, RCN1, RHOA, RHOBTB3, RHOC, RPL10, RPL10A, RPL11,
RPL12, RPL13, RPL13A, RPL14, RPL15, RPL17, RPL18A, RPL19, RPL23, RPL26, RPL27, RPL27A, RPL28, RPL29, RPL3, RPL30, RPL31, RPL32, RPL37, RPL37A, RPL4, RPL41, RPL5, RPL6, RPL7,
RPL7A, RPL8, RPL9P8, RPLP0, RPLP1, RPLP2, RPN1, RPN2, RPS10, RPS11, RPS12, RPS14, RPS15A, RPS17, RPS18, RPS19, RPS2, RPS20, RPS23, RPS24, RPS27, RPS27A, RPS3, RPS3A, RPS4X,
RPS5, RPS6, RPS6KA2, RPS8, RPSA, RRBP1, RTN4, S100A11, SDC2, SDF4, SEC31A, SEC61A1, SEMA3C, SERF2, SERINC1, SERPINE1, SERPINF1, SERPING1, SERPINH1, SFRP1, SH3PXD2A, SHC1, SHISA5, SLC1A5, SLC25A3,
SLC25A6, SLC38A10, SLC38A2, SLC39A7, SLIT3, SORBS3, SORT1, SPARC, SPTAN1, SPTBN1, SREBF2, SRRM2, SSR3, STAT3, SURF4, TAGLN, TAGLN2, TGFBI, TGFBR2, THBS1, THBS2, TIMP1, TIMP2, TIMP3, TKT,
TLN1, TM4SF1, TMBIM6, TMED10, TMED2, TMED9, TMSB10, TMSB4X, TNC, TNFRSF1A, TNS1, TNS3, TP53I11, TPM1, TPM2, TPM4, TPT1, TRAM1, TRAM2, TSPAN3, TTC3, TTYH3, TUBA1A, TUBA1B, TUBB,
TUBB2A, TUBB6, TXNDC5, TXNIP, UBA1, UBB, UBC, UBE2H, UCHL1, VCL, VCP, VGLL3, VIM, WDR1, WLS, XPOT, YBX1, YWHAE, ZYX
